# CPC006 HCC515 6H-calcitriol-1.0

Organism: Homo sapiens
Source: Enrichr library LINCS L1000 Chem Pert
Set type: genes differentially expressed after treatment with a drug or compound
Resource: https://clue.io/

Up-regulated or higher (26):
ESR1, MPP3, ALG8, IL16, RPIA, LOC100508797, CCND2, AKT1, ATP6V0A1, PLA2G2E, OGT, ABCD3, ADH5, ATRX, LHCGR, IFT81, GMFB, ZNF787, ULK2, GOSR2, SMYD3, SYTL2, ASB4, TADA3, KCND3,
BMAL1

Down-regulated or lower (19):
ELAVL1, BCAT2, C1orf54, EIF1B, CCDC22, IL18RAP, CLDN7, GCFC2, CSNK2A1, MYDGF, HCG4B, SLC19A4P, PGM1, PHKB, ARHGAP25, ERN1, GOLGB1, EGFR, ADD3
